Set: NSC-95397
Species: Homo sapiens
Database: Harmonizome dataset LINCS L1000 CMAP Chemical Perturbation Consensus Signatures
Set type: small molecule perturbation
Association: gene-small molecule associations by differential expression of gene following small molecule perturbation
Measurement: gene expression by L1000 assay

Increased expression (1):
- HMOX1 (heme oxygenase 1)
